Gene list: prednicarbate-5544
Species: Homo sapiens
Database: Harmonizome dataset CMAP Signatures of Differentially Expressed Genes for Small Molecules
Set type: small molecule perturbation
Association: gene-small molecule associations by differential expression of gene following small molecule perturbation
Measurement: gene expression by microarray

Increased expression (96):
TENT5C, JHY, SYN2, CHRNE, DNAH17, ELOVL2, SPARC, SSX3, GSK3A, BGN, PIGR, NRIP3, TMEM63A, AFAP1, LY9, ZIC3, PLAAT4, CD86, OR10C1, EPOR, KIF13A, BTF3P11, DLGAP4, CNTNAP2, SLC35E2A,
SMTN, ICAM1, ASIC2, DZIP3, FSCN1, PSD3, LRRC61, CHST11, CASP9, NPR1, SNHG14, GP2, CYP3A4, PDE4C, CATSPERZ, SHOX2, DEAF1, TPMT, WIZ, SERHL2, SLC16A5, GPR22, CCRL2, DDIT3, CYLD,
GPD1, ZXDB, ADH1B, IRS2, NOX1, SLC12A6, GBP1, SPOCK2, LLGL1, RHEB, VNN2, RGCC, EIF3F, MERTK, HOXB6, CDC14B, GSTP1, WSCD1, FZR1, TCP11L1, MEAK7, ANKRD7, FKBP8, SLC24A3, CABP2,
SGK2, H1-4, XYLT1, SPINK2, SCAND2P, PCDHB3, NLGN4X, STIM1, KCNJ4, CCDC71, XRCC4, PDE6C, HLA-J, ISL1, VCAN, HNF1B, PRKCE, FUT4, ANK2, IFT38, IRF2BP1

Decreased expression (97):
- TKFC (triokinase and FMN cyclase)
- VPS37B (VPS37B subunit of ESCRT-I)
- PRRG1 (proline rich and Gla domain 1)
- PPP4R3B (protein phosphatase 4 regulatory subunit 3B)
- EDEM3 (ER degradation enhancing alpha-mannosidase like protein 3)
- RNF43 (ring finger protein 43)
- HSD17B11 (hydroxysteroid 17-beta dehydrogenase 11)
- SMIM14 (small integral membrane protein 14)
- ONECUT2 (one cut homeobox 2)
- IMPACT (impact RWD domain protein)
- ZNF701 (zinc finger protein 701)
- NUBPL (NUBP iron-sulfur cluster assembly factor, mitochondrial)
- GBF1 (golgi brefeldin A resistant guanine nucleotide exchange factor 1)
- FLCN (folliculin)
- SPIDR (scaffold protein involved in DNA repair)
- CEMIP2 (cell migration inducing hyaluronidase 2)
- CLUHP3 (CLUH pseudogene 3)
- WDR76 (WD repeat domain 76)
- ZNF492 (zinc finger protein 492)
- TTC33 (tetratricopeptide repeat domain 33)
- PCDHA9 (protocadherin alpha 9)
- MACROH2A2 (macroH2A.2 histone)
- CLSPN (claspin)
- PCNX4 (pecanex 4)
- ARHGEF16 (Rho guanine nucleotide exchange factor 16)
- ZNF721 (zinc finger protein 721)
- SH2B3 (SH2B adaptor protein 3)
- DNAL4 (dynein axonemal light chain 4)
- BIRC7 (baculoviral IAP repeat containing 7)
- SKIL (SKI like proto-oncogene)
- INTS11 (integrator complex subunit 11)
- NCSTN (nicastrin)
- KCNJ3 (potassium inwardly rectifying channel subfamily J member 3)
- MACO1 (macoilin 1)
- ZC3H12A (zinc finger CCCH-type containing 12A)
- KLHL12 (kelch like family member 12)
- RFX7 (regulatory factor X7)
- ZNF652 (zinc finger protein 652)
- BMAL2 (basic helix-loop-helix ARNT like 2)
- SHCBP1 (SHC binding and spindle associated 1)
- GCNT1 (glucosaminyl (N-acetyl) transferase 1)
- GINS4 (GINS complex subunit 4)
- KCTD7 (potassium channel tetramerization domain containing 7)
- XPNPEP3 (X-prolyl aminopeptidase 3)
- SLC22A4 (solute carrier family 22 member 4)
- GIT2 (GIT ArfGAP 2)
- RFTN1 (raftlin, lipid raft linker 1)
- CHKB (choline kinase beta)
- GUF1 (GTP binding elongation factor GUF1)
- MAP9 (microtubule associated protein 9)
- RCOR3 (REST corepressor 3)
- TMEM242 (transmembrane protein 242)
- CHMP6 (charged multivesicular body protein 6)
- ZBED1 (zinc finger BED-type containing 1)
- INF2 (inverted formin 2)
- SOWAHC (sosondowah ankyrin repeat domain family member C)
- FANCC (FA complementation group C)
- CHAC1 (ChaC glutathione specific gamma-glutamylcyclotransferase 1)
- MFSD11 (major facilitator superfamily domain containing 11)
- MBOAT2 (membrane bound glycerophospholipid O-acyltransferase 2)
- PTPN13 (protein tyrosine phosphatase non-receptor type 13)
- CCT6B (chaperonin containing TCP1 subunit 6B)
- INHBB (inhibin subunit beta B)
- LAMA3 (laminin subunit alpha 3)
- RPL23AP32 (ribosomal protein L23a pseudogene 32)
- SLC2A6 (solute carrier family 2 member 6)
- EDAR (ectodysplasin A receptor)
- GTF2H3 (general transcription factor IIH subunit 3)
- RAC3 (Rac family small GTPase 3)
- BAHCC1 (BAH domain and coiled-coil containing 1)
- WDR62 (WD repeat domain 62)
- CCNL2 (cyclin L2)
- PLEKHO1 (pleckstrin homology domain containing O1)
- ZDHHC11 (zDHHC palmitoyltransferase 11)
- RIN2 (Ras and Rab interactor 2)
- ZNF573 (zinc finger protein 573)
- TMA16 (translation machinery associated 16 homolog)
- FBXW7 (F-box and WD repeat domain containing 7)
- SCAI (suppressor of cancer cell invasion)
- EHHADH (enoyl-CoA hydratase and 3-hydroxyacyl CoA dehydrogenase)
- H2BC10 (H2B clustered histone 10)
- METTL25B (methyltransferase like 25B)
- ZNF394 (zinc finger protein 394)
- CLDN15 (claudin 15)
- BRD9 (bromodomain containing 9)
- LRCH1 (leucine rich repeats and calponin homology domain containing 1)
- CEP72 (centrosomal protein 72)
- ZNF430 (zinc finger protein 430)
- PITX2 (paired like homeodomain 2)
- XYLT2 (xylosyltransferase 2)
- GUSBP3 (GUSB pseudogene 3)
- QPCT (glutaminyl-peptide cyclotransferase)
- ZXDC (ZXD family zinc finger C)
- PPIP5K1 (diphosphoinositol pentakisphosphate kinase 1)
- SCUBE2 (signal peptide, CUB domain and EGF like domain containing 2)
- ST3GAL1 (ST3 beta-galactoside alpha-2,3-sialyltransferase 1)
- BCL9 (BCL9 transcription coactivator)
